BRD-K86797399_pracinostat_HT29_24_h_0.04_um
Homo sapiens, Harmonizome dataset LINCS L1000 CMAP Signatures of Differentially Expressed Genes for Small Molecules

Set type: small molecule perturbation
Association: gene-small molecule associations by differential expression of gene following small molecule perturbation
Measurement: gene expression by L1000 assay

Increased expression (71):
HSPB1, FADS1, 1060P11.3, SFRP1, LAPTM4B, OPTN, NSG1, WDTC1, RGS20, NDN, DNAJC12, SQSTM1, NIPSNAP1, TSPAN4, ENO2, F13A1, CCNG2, CSRP1, CTSA, EPB41L3, FKBP1B, BLVRA, COXFA4L2, PRSS23, WFDC2,
RBP1, CP, CARMIL1, TMEM45A, PRAME, PSPH, PRAF2, TCEAL9, GLRX, GPM6B, MXI1, TPP1, SLC6A8, MT1F, RABAC1, PRDX2, CD24, DUSP6, MMD, MTSS1, SCAND1, SAT1, UCP2, GNG11, FRZB,
ARMCX1, EMX2, TUBA1A, BEX3, IDS, ALDOC, RAB13, FOXO4, NPTX2, CCND1, CLEC3B, MT1X, TMEM135, MAF, MLLT11, FABP7, CPM, MYL6B, PFKM, ISYNA1, HSPA2

Decreased expression (70):
- FERMT2 (FERM domain containing kindlin 2)
- PTGIS (prostaglandin I2 synthase)
- MSMB (microseminoprotein beta)
- HMGCS1 (3-hydroxy-3-methylglutaryl-CoA synthase 1)
- NID2 (nidogen 2)
- AUTS2 (activator of transcription and developmental regulator AUTS2)
- SLIT2 (slit guidance ligand 2)
- RIOX2 (ribosomal oxygenase 2)
- SMAGP (small cell adhesion glycoprotein)
- SLC7A5 (solute carrier family 7 member 5)
- PROM1 (prominin 1)
- KLK11 (kallikrein related peptidase 11)
- GAL (galanin and GMAP prepropeptide)
- CD48 (CD48 molecule)
- SLC27A2 (solute carrier family 27 member 2)
- ESRP1 (epithelial splicing regulatory protein 1)
- SLC5A6 (solute carrier family 5 member 6)
- TRIP13 (thyroid hormone receptor interactor 13)
- TWF1 (twinfilin actin binding protein 1)
- FOSL1 (FOS like 1, AP-1 transcription factor subunit)
- SPRR3 (small proline rich protein 3)
- TRIO (trio Rho guanine nucleotide exchange factor)
- TSPAN8 (tetraspanin 8)
- DLC1 (DLC1 Rho GTPase activating protein)
- KLK10 (kallikrein related peptidase 10)
- SLC12A2 (solute carrier family 12 member 2)
- TAGLN (transgelin)
- RPL10 (ribosomal protein L10)
- PIEZO1 (piezo type mechanosensitive ion channel component 1 (Er blood group))
- LMNB1 (lamin B1)
- FABP4 (fatty acid binding protein 4)
- NACA (nascent polypeptide associated complex subunit alpha)
- TFF1 (trefoil factor 1)
- LTF (lactotransferrin)
- BLNK (B cell linker)
- STC2 (stanniocalcin 2)
- RPIA (ribose 5-phosphate isomerase A)
- CSGALNACT1 (chondroitin sulfate N-acetylgalactosaminyltransferase 1)
- TARS1 (threonyl-tRNA synthetase 1)
- TARBP1 (tRNA guanosine 2 -O-methyltransferase TARBP1)
- KLK6 (kallikrein related peptidase 6)
- RAD23B (RAD23 nucleotide excision repair protein B)
- GPRC5A (G protein-coupled receptor class C group 5 member A)
- SRSF7 (serine and arginine rich splicing factor 7)
- GJA1 (gap junction protein alpha 1)
- RCC1 (regulator of chromosome condensation 1)
- ALDH1A3 (aldehyde dehydrogenase 1 family member A3)
- POSTN (periostin)
- XIST (X inactive specific transcript)
- DPYSL3 (dihydropyrimidinase like 3)
- COBLL1 (cordon-bleu WH2 repeat protein like 1)
- PLOD2 (procollagen-lysine,2-oxoglutarate 5-dioxygenase 2)
- SMYD2 (SET and MYND domain containing 2)
- PXMP2 (peroxisomal membrane protein 2)
- KCTD12 (potassium channel tetramerization domain containing 12)
- SPINK1 (serine peptidase inhibitor Kazal type 1)
- GABRE (gamma-aminobutyric acid type A receptor subunit epsilon)
- FHL1 (four and a half LIM domains 1)
- CYP2E1 (cytochrome P450 family 2 subfamily E member 1)
- SULF1 (sulfatase 1)
- EIF4A1 (eukaryotic translation initiation factor 4A1)
- RPP38 (ribonuclease P/MRP subunit p38)
- TMPRSS4 (transmembrane serine protease 4)
- FASN (fatty acid synthase)
- SIDT1 (SID1 transmembrane family member 1)
- CDC42 (cell division cycle 42)
- STEAP1 (STEAP family member 1)
- ATF5 (activating transcription factor 5)
- ADI1 (acireductone dioxygenase 1)
- TMPRSS2 (transmembrane serine protease 2)
